Organism: Homo sapiens
Source: Enrichr library LINCS L1000 Chem Pert
Set type: genes differentially expressed after treatment with a drug or compound
Resource: https://clue.io/

Up-regulated or higher (132):
- AASS (aminoadipate-semialdehyde synthase)
- ABCA4 (ATP binding cassette subfamily A member 4)
- ABCF2 (ATP binding cassette subfamily F member 2)
- ACTG1 (actin gamma 1)
- ACVR1 (activin A receptor type 1)
- ADAMTS8 (ADAM metallopeptidase with thrombospondin type 1 motif 8)
- ADCY2 (adenylate cyclase 2)
- ADCYAP1 (adenylate cyclase activating polypeptide 1)
- ADH5 (alcohol dehydrogenase 5 (class III), chi polypeptide)
- AK2 (adenylate kinase 2)
- AKT1 (AKT serine/threonine kinase 1)
- AP3D1 (adaptor related protein complex 3 subunit delta 1)
- APC2 (APC regulator of Wnt signaling pathway 2)
- APEH (acylaminoacyl-peptide hydrolase)
- APOE (apolipoprotein E)
- ARHGAP19 (Rho GTPase activating protein 19)
- ARHGAP22 (Rho GTPase activating protein 22)
- ASMTL (acetylserotonin O-methyltransferase like)
- ATP11B (ATPase phospholipid transporting 11B (putative))
- BET1 (Bet1 golgi vesicular membrane trafficking protein)
- BHLHE40 (basic helix-loop-helix family member e40)
- BIRC2 (baculoviral IAP repeat containing 2)
- BRD3OS (BRD3 opposite strand)
- CALU (calumenin)
- CAPRIN1 (cell cycle associated protein 1)
- CAST (calpastatin)
- CBLL1 (Cbl proto-oncogene like 1)
- CD300A (CD300a molecule)
- CDC14A (cell division cycle 14A)
- CDHR1 (cadherin related family member 1)
- CDKN2D (cyclin dependent kinase inhibitor 2D)
- CEP164 (centrosomal protein 164)
- CEP68 (centrosomal protein 68)
- CEP72 (centrosomal protein 72)
- CEP76 (centrosomal protein 76)
- CETN1 (centrin 1)
- CFH (complement factor H)
- CLU (clusterin)
- CNPPD1 (cyclin Pas1/PHO80 domain containing 1)
- COCH (cochlin)
- CPD (carboxypeptidase D)
- CSF3R (colony stimulating factor 3 receptor)
- DCAF11 (DDB1 and CUL4 associated factor 11)
- DPYSL4 (dihydropyrimidinase like 4)
- DTNA (dystrobrevin alpha)
- EIF3M (eukaryotic translation initiation factor 3 subunit M)
- ENSA (endosulfine alpha)
- EPHX2 (epoxide hydrolase 2)
- ERAL1 (Era like 12S mitochondrial rRNA chaperone 1)
- ETV2 (ETS variant transcription factor 2)
- FAIM (Fas apoptotic inhibitory molecule)
- FLJ42627 (uncharacterized LOC645644)
- FOXF1 (forkhead box F1)
- FOXG1 (forkhead box G1)
- GADD45B (growth arrest and DNA damage inducible beta)
- GHR (growth hormone receptor)
- GRN (granulin precursor)
- GTF2H3 (general transcription factor IIH subunit 3)
- HAVCR1 (hepatitis A virus cellular receptor 1)
- HNRNPA3 (heterogeneous nuclear ribonucleoprotein A3)
- HNRNPM (heterogeneous nuclear ribonucleoprotein M)
- HTR3A (5-hydroxytryptamine receptor 3A)
- ICA1 (islet cell autoantigen 1)
- IDUA (alpha-L-iduronidase)
- IER3 (immediate early response 3)
- IFT122 (intraflagellar transport 122)
- IL13RA1 (interleukin 13 receptor subunit alpha 1)
- INF2 (inverted formin 2)
- ITGA5 (integrin subunit alpha 5)
- ITGB1 (integrin subunit beta 1)
- ITGBL1 (integrin subunit beta like 1)
- ITSN1 (intersectin 1)
- JMJD7 (jumonji domain containing 7)
- KAT7 (lysine acetyltransferase 7)
- KATNA1 (katanin catalytic subunit A1)
- KCNJ12 (potassium inwardly rectifying channel subfamily J member 12)
- KCNJ3 (potassium inwardly rectifying channel subfamily J member 3)
- KDM4A (lysine demethylase 4A)
- KHDRBS3 (KH RNA binding domain containing, signal transduction associated 3)
- KIF15 (kinesin family member 15)
- KIR2DS5 (killer cell immunoglobulin like receptor, two Ig domains and short cytoplasmic tail 5)
- LDHA (lactate dehydrogenase A)
- LMO4 (LIM domain only 4)
- LOC100499177
- MAP2K2 (mitogen-activated protein kinase kinase 2)
- MARS1 (methionyl-tRNA synthetase 1)
- MBNL1 (muscleblind like splicing regulator 1)
- MIA2 (MIA SH3 domain ER export factor 2)
- MLNR (motilin receptor)
- MS4A12 (membrane spanning 4-domains A12)
- MVB12B (multivesicular body subunit 12B)
- NCAPD2 (non-SMC condensin I complex subunit D2)
- NCR3 (natural cytotoxicity triggering receptor 3)
- NEUROD6 (neuronal differentiation 6)
- NKAPD1 (NKAP domain containing 1)
- NOP14-AS1 (NOP14 antisense RNA 1)
- NOX4 (NADPH oxidase 4)
- NPHP4 (nephrocystin 4)
- NRXN2 (neurexin 2)
- NUP42 (nucleoporin 42)
- OGFRL1 (opioid growth factor receptor like 1)
- OTOF (otoferlin)
- PAX4 (paired box 4)
- PKP3 (plakophilin 3)
- PLCE1 (phospholipase C epsilon 1)
- PPFIBP2 (PPFIB scaffold protein 2)
- PPIA (peptidylprolyl isomerase A)
- PPP1R17 (protein phosphatase 1 regulatory subunit 17)
- PPP3CB (protein phosphatase 3 catalytic subunit beta)
- PPP6R1 (protein phosphatase 6 regulatory subunit 1)
- PRY (PTPN13 like Y-linked)
- PSMB8 (proteasome 20S subunit beta 8)
- PTGES (prostaglandin E synthase)
- PTK2B (protein tyrosine kinase 2 beta)
- RBMS1 (RNA binding motif single stranded interacting protein 1)
- RENBP (renin binding protein)
- SIRT3 (sirtuin 3)
- SNAP25 (synaptosome associated protein 25)
- STIMATE (STIM activating enhancer)
- TANK (TRAF family member associated NFKB activator)
- TBC1D1 (TBC1 domain family member 1)
- TCP11L1 (t-complex 11 like 1)
- TLCD3A (TLC domain containing 3A)
- TRIM13 (tripartite motif containing 13)
- UBQLN2 (ubiquilin 2)
- UGT8 (UDP glycosyltransferase 8)
- WASHC3 (WASH complex subunit 3)
- ZC3H7B (zinc finger CCCH-type containing 7B)
- ZWILCH (zwilch kinetochore protein)
- ZWINT (ZW10 interacting kinetochore protein)
- ZXDB (zinc finger X-linked duplicated B)
- ZXDC (ZXD family zinc finger C)

Down-regulated or lower (144):
ATP9A, ESRRA, CADM3, MSH6, CTNND1, TASOR2, APBA2, ADGRE3, OPLAH, CD7, FKBP15, CPNE3, DCP1A, CHI3L1, CENPA, TOR1A, FUBP1, GUCA2B, UBE3C, ACTB, RAB27A, JMJD6, GFER, DUSP3, SATB1,
GATA3, HROB, PLXND1, CDKL5, C22orf31, RPN1, AFF1, ANXA11, TIMM17B, FGFR2, ZNF862, CCDC33, COASY, LSR, EIF4EBP1, ASGR2, CNIH1, BAHD1, ANKHD1, EGFR, ERG, ARHGDIB, AASDHPPT, CD84, CMA1,
STAT5B, LAGE3, DEGS1, EED, ARTN, ARL1, CD86, MYL9, TFDP1, CAPZB, COL5A1, TPD52L2, TEDC2, DCPS, CNOT4, OXCT1, APOC4, GNAS, EFCAB14, CCDC40, ZC2HC1C, C6orf62, AMD1, MNAT1, NIBAN1,
ADCY1, IKBKB, ATP6V1D, GPR25, ADAM3A, TJP1, UBE2L6, NRSN2, BAD, GRK3, H2AZ2, HADHB, DAXX, FOLH1, BRCA2, CHIC2, ARMC8, FST, PCM1, ABHD2, CFLAR, RETREG2, CASP10, FERMT2, BCAR3,
AMH, WNT6, PIN1, EVA1B, GPATCH3, EDNRB, NRTN, IL1R1, BABAM2, ANXA5, TGFBR2, CASP3, ADAM5, ADGRB1, GFI1B, ASB1, BFAR, ARL6IP1, CMPK1, CES3, FCMR, CRB1, KYAT3, ATP5MJ, H3-3B,
ALAD, C2CD2, RECK, RAB31, ZMYM2, CD47, PIP4K2B, KIFBP, CACNB1, ANKRD2, ANKRD36BP2, CYP3A43, SACK1E, GUCY1A2, PRKACA, ARRB2, CCL5, PSME2, ADSS2

Gene list: CPC008 MCF7 24H-vu0418946-2-10.0
